Organism: Homo sapiens
Source: Harmonizome dataset NIBR DRUG-seq U2OS MoA Box Gene Expression Profiles
Set type: drug perturbation
Association: gene-drug perturbation associations by differential expression of gene following drug perturbation
Measurement: gene expression by RNA-seq

Increased expression (30):
- FAU (FAU ubiquitin like and ribosomal protein S30 fusion)
- RPL37A (ribosomal protein L37a)
- RPS14 (ribosomal protein S14)
- RPL18A (ribosomal protein L18a)
- NDUFA11 (NADH:ubiquinone oxidoreductase subunit A11)
- UBC (ubiquitin C)
- RPL35A (ribosomal protein L35a)
- RPL38 (ribosomal protein L38)
- RPS29 (ribosomal protein S29)
- RPS15 (ribosomal protein S15)
- RPS5 (ribosomal protein S5)
- RPLP1 (ribosomal protein lateral stalk subunit P1)
- C19orf33 (chromosome 19 open reading frame 33)
- RPL18 (ribosomal protein L18)
- POLR2L (RNA polymerase II, I and III subunit L)
- CPA2 (carboxypeptidase A2)
- MRPL52 (mitochondrial ribosomal protein L52)
- RPLP2 (ribosomal protein lateral stalk subunit P2)
- PSMB6 (proteasome 20S subunit beta 6)
- COX8A (cytochrome c oxidase subunit 8A)
- RPS21 (ribosomal protein S21)
- VPS28 (VPS28 subunit of ESCRT-I)
- SNRPD2 (small nuclear ribonucleoprotein D2 polypeptide)
- UQCR11 (ubiquinol-cytochrome c reductase, complex III subunit XI)
- DLGAP2 (DLG associated protein 2)
- GSTP1 (glutathione S-transferase pi 1)
- TIMP1 (TIMP metallopeptidase inhibitor 1)
- ROMO1 (reactive oxygen species modulator 1)
- LGALS1 (galectin 1)
- NDUFB10 (NADH:ubiquinone oxidoreductase subunit B10)

Decreased expression (5):
SPG21, PKM, DCP1A, SF1, NFKBIA

Set: AD-70-DU18_0.01uM
Dose=0.01uM (Novartis)
